CPC004 PC3 6H-sirolimus-10.0
Homo sapiens, Enrichr library LINCS L1000 Chem Pert

Set type: genes differentially expressed after treatment with a drug or compound
Resource: https://clue.io/

Up-regulated or higher (18):
ACAA2, ADCY2, ADH5, ALDH18A1, AMT, AMZ2, ANK2, ARHGAP12, C5, CD4, CDHR1, CEP72, ERLIN1, HSD17B11, HSPA1L, MVB12B, PTK2B, SLC27A3

Down-regulated or lower (28):
- ALOX5AP (arachidonate 5-lipoxygenase activating protein)
- ANKRA2 (ankyrin repeat family A member 2)
- AOX1 (aldehyde oxidase 1)
- ATF1 (activating transcription factor 1)
- ATP5F1D (ATP synthase F1 subunit delta)
- BZW1 (basic leucine zipper and W2 domains 1)
- CCL5 (C-C motif chemokine ligand 5)
- CDK8 (cyclin dependent kinase 8)
- COX7C (cytochrome c oxidase subunit 7C)
- CPA2 (carboxypeptidase A2)
- DAG1 (dystroglycan 1)
- DNAJC12 (DnaJ heat shock protein family (Hsp40) member C12)
- DPP6 (dipeptidyl peptidase like 6)
- EHMT1 (euchromatic histone lysine methyltransferase 1)
- EIF4EBP1 (eukaryotic translation initiation factor 4E binding protein 1)
- EVL (Enah/Vasp-like)
- FAT1 (FAT atypical cadherin 1)
- GPR137 (G protein-coupled receptor 137)
- LDAH (lipid droplet associated hydrolase)
- LPGAT1 (lysophosphatidylglycerol acyltransferase 1)
- NCR3 (natural cytotoxicity triggering receptor 3)
- PAFAH1B3 (platelet activating factor acetylhydrolase 1b catalytic subunit 3)
- PRPF18 (pre-mRNA processing factor 18)
- SATB1 (SATB homeobox 1)
- SESN1 (sestrin 1)
- TMCO1 (transmembrane and coiled-coil domains 1)
- TOMM70 (translocase of outer mitochondrial membrane 70)
- ZNF10 (zinc finger protein 10)
